Tgfbr1 Stimulation of gene product mouse GSE2558 sample 3110
Mus musculus, Enrichr library Gene Perturbations from GEO

Study: GSE2558
Set type: genes differentially expressed after knockdown, knockout, mutation or overexpression of the named gene
Resource: http://www.ncbi.nlm.nih.gov/geo/

Up-regulated or higher (314):
1200015M12Rik 3930401B19Rik Acot9 Actb Actg1 Actn1 Actr3 Adamts1 Ahnak Aimp2 Akr1b1 Ankrd1 Anxa1 Anxa2 Anxa3 Anxa5 Anxa8 Aprt Asns Atf3 Atf4 B130021B11Rik Basp1 Bcl10 Bhlhe40
Bok Btg1 Btg2 Cacna1g Cav1 Ccm2 Ccn1 Ccn2 Ccn4 Ccnd1 Cct2 Cct3 Cct5 Cct6a Cct7 Cd44 Cd9 Cdc42ep1 Cdkn1a Cdkn2b Cebpb Cfl1 Chac1 Cited2 Cldn4
Clic4 Clu Cnn2 Colgalt1 Coq10b Csrnp1 Csrp1 Cstb Ctla2a Ctla2b Ctsl Ctsw Cttnbp2nl Cxcl10 D030056L22Rik Ddit4 Ddx39a Dnajb1 Dstn Dusp1 Dusp2 Dusp4 Dusp5 Dusp6 E430024C06RIK
Eef1b2 Eef1e1 Eef1g Efhd2 Egr1 Eif1 Eif3g Eif4a1 Eif4ebp1 Eif5a Eif6 Emp2 Eno1b Epha2 Errfi1 F2r F2rl1 F3 Fabp5 Fam98a Fasn Fbl Fgf21 Fhl2 Fkbp1a
Flna Fn1 Fos Fosl1 Fst Fstl1 Gadd45a Gar1 Gars1 Gdf15 Gm13363 GM19420 Gm3579 GM3601 Gm5805 Gm6756 Gm7334 Gnl3 Got1 Gprc5a Grb10 Gsto1 Gxylt2 Hax1 Hbegf
Herpud1 Hk2 Hmox1 Hnrnpll Hprt1 Hsp90ab1 Hspa1b Hspa8 Hspb1 Hspd1 Hsph1 Htra1 Iars1 Ier2 Ier3 Ier5 Ifrd1 Igfbp2 Igfbp7 Iqschfp Itprip Jun Junb Jund Kpna2
Krt18 Lcn2 Lgals1 Lgals3 Lgmn LHFP Lhx1os Litaf Lrrc59 Ly6e Maff Marcksl1 Mcl1 Mid1ip1 Mllt11 Morf4l2 Mrps18b Mrps6 Msn Mt2 Mthfd2 Myadm Mybbp1a Myh9 Myl12a
Mylip Nars1 Nfkb1 Nhp2 Niban2 Nme1 Nme2 Noct Myc Nop2 Nop56 Npm1 Nrep Oser1 Pak1ip1 Pcbp1 Pdgfb Pdlim4 Pdlim7 Pea15a Pgd Phc2 Phf23 Phlda1 Phlda3
Plat Plaur Plekho1 Plin2 Plk2 Pmepa1 Ppa1 Ppp1r15a Pprc1 Psat1 Psma2 Psmb3 Psmb5 Psmd8 Pvr Pxdc1 Pxdn Rab11fip5 Rack1 Ran Rap1b Rcan1 Rdh10 Rela Rhbdf1
Rheb Rhob Rhoc Rhoq Rnh1 Rpl10 Rpl11 Rpl14-ps1 Rpl19 Rpl36 Rpl4 Rpl8 Rplp2 Rps14 Rps6-ps4 Rps8 Rpsa Rras2 Rtn4 S100a10 S100a6 Saraf Sars1 Sat1 Scd1
Scd2 Scx Serpine1 Serpinh1 Sgk1 Spp1 Sh3bp2 Shb Skil Slc20a1 Slc2a1 Slc3a2 Slc7a1 Snrpb Spns2 Sqstm1 Srebf1 Srm Ssr2 Steap1 Tagln Tcim Tcp1 Tgif1 Thbs1
Timm10 Timm17a Timm8a1 Tlr2 Tm4sf1 Tmbim1 Tmem185b Tmsb10 Tmsb4x Tnfaip2 Tnfrsf12a Tnnt2 Tpm1 Tpm3 Tpm4 Trib3 Trim47 Trip6 Tsc22d1 Tsr1 Tuba1a Tuba4a Tubb2b Tubb5 Tusc3
Uap1 Ubc Usp39 Utp4 Vim Vmp1 Wdr1 Wnt7b Xpnpep1 Ybx3 Ywhah Zfand2a Zfp36l2 Zyx

Down-regulated or lower (286):
Mrpl18, Rpl34, Atp6v1f, Cox6b1, MARC2, Smagp, Aldh9a1, Srp9, Tceal9, Aldh3b1, Pfn2, Llgl2, Aqp1, Gapdh, Tm7sf2, Ndufa1, Acaa2, Idh1, Atp5mj, Ndufa5, Grina, Gstp1, Ndufa8, Oaz1-ps, Emp3,
Psmb8, Gm8203, Gstt1, Slc25a11, LOC100504949, Tma7, Lig1, Pigp, Insig1, Rida, Aldoc, Mcm7, 2310022B05Rik, Gpi1, H2az1, Ptgds, Gm12481, Rasl11b, Atraid, Trappc2l, Cryz, Cbx6, Gpx4, Scamp3, Nudt3,
Tinagl1, Rps27rt, Pcolce, Gstm1, Dynlt1a, Gm12191, Gm10268, Amotl2, Ifitm2, Uqcrh, H2-K1, Nme3, Bdh2, Atp5me, Arhgap24, Ndufb9, Utp3, Ndufv2, Tmem37, Gstm5, Ndufb5, Txnip, Acot13, Enpep, Gabarapl1,
Coa3, Abhd14b, Csde1, Rap1gap, Asah1, Grn, Cox4i1, Rpl35a, Cox7a2l, Stub1, Ndufa3, Snhg6, Ndufs3, Mat2b, Hint2, Rps27a, Avpi1, Trappc2b, Pfkm, Sord, Tle5, Alkbh7, Gltp, Hcfc1r1, Alad,
Mrpl27, Vkorc1, Tomm6, Pcna, Lamtor1, Nid2, Ndufs7, Vac14, Qdpr, S100a1, Ost4, Acadm, Mpc2, Rpl36a, Idi1, Ppia, Cyp4b1, Atp5f1e, Ndufa2, Chchd10, Cbr1, Atp5mc3, Gstm2, Haus4, Msmo1,
Sec61g, Tmbim6, Septin4, Zfas1, Swi5, Tmx2, Ndufc1, Higd2a, Selenbp1, Enpp5, Atp5f1b, Gga2, Cox7a2, Mrpl14, Cuta, Atp5mk, Slirp, Psap, Rps12, Csf1r, Rpl22l1, Nudt16l1, Pdzk1ip1, Romo1, Gm13430,
Ezr, Tmem223, Fth1, Pltp, Tecr, Naa38, Tmem256, Cdh16, Ephx1, S100a13, Naxe, Mpv17, Evc, Mrps21, Fis1, Atp5mf, Cox8a, H1f0, Ndufv3, Jtb, Ndufs2, Id3, Cryab, Fdps, Acsl5,
Grhpr, Vps28, H3f5, Cbr2, Rps17, Atp5pf, Mfsd1, Msrb1, Acat2, Eci1, Rnaset2a, Pcbd1, Ndufb8, Tmem176b, 2610524H06Rik, Rpa3, Tcf19, Gabarap, Lgals9, Dek, Pam16, Id1, Cox5b, Ctsa, Cox6c,
Mxi1, Polr2k, Etfb, Mrfap1, Gm6788, Aco2, Dhcr7, Timm8b, Atp1b1, Kdelr1, Coxfa4, Sult1c2, Ndufb10, Rpl17, Mettl9, B2m, Laptm4b, Tmt1a2, Oat, Ndufa6, Tmt1a, Glmp, Syce2, Snhg8, Ndufb11,
Dag1, Brk1, Rps28, Laptm4a, Cstf2t, Arln, Ufc1, Arpc3, Phpt1, 1700123O20Rik, Cd82, Atp5po, Amdhd2, Ccna2, Tpi1, Ndufa13, Mela, Abhd4, Gatd3a, Hadh, Ddt, Bcam, Uap1l1, Prkaca, Pdxk,
Dbi, Gaa, Atp5f1a, Gm4076, Bex3, Plin3, Atp5pb, Mknk2, Tcn2, Tgfbr3, Ca2, Mien1, Atp5pd, Uqcr10, Scpep1, Rnf167, Ifit3, Ppp1cc, Tuba1b, Agt, LOC100503721, Cyba, Abcc4, Glud1, Slc37a4,
Hmgcs1, Nudt22, Sqle, Ccdc198, Sptan1, Neurl1b, Plxnb2, Stmn1, Rps24, Anapc13, Mrps34
